# LJP005 HT29 24H-torin-2-3.33

Organism: Homo sapiens
Source: Enrichr library LINCS L1000 Chem Pert
Set type: genes differentially expressed after treatment with a drug or compound
Resource: https://clue.io/

Up-regulated or higher (100):
- ACADVL (acyl-CoA dehydrogenase very long chain)
- ADIRF (adipogenesis regulatory factor)
- ALDH5A1 (aldehyde dehydrogenase 5 family member A1)
- AMIGO2 (adhesion molecule with Ig like domain 2)
- ANXA3 (annexin A3)
- ARMCX2 (armadillo repeat containing X-linked 2)
- ASS1 (argininosuccinate synthase 1)
- ATP9A (ATPase phospholipid transporting 9A)
- BACE2 (beta-secretase 2)
- BHLHE41 (basic helix-loop-helix family member e41)
- C14orf132 (chromosome 14 open reading frame 132)
- CAMK2N1 (calcium/calmodulin dependent protein kinase II inhibitor 1)
- CCN2 (cellular communication network factor 2)
- CD55 (CD55 molecule (Cromer blood group))
- CDC50B (cell division cycle 50 P4-ATPase accessory subunit B)
- CHI3L1 (chitinase 3 like 1)
- CLDN10 (claudin 10)
- CLDN3 (claudin 3)
- CLIC5 (CLIC family member 5)
- COL9A2 (collagen type IX alpha 2 chain)
- CP (ceruloplasmin)
- CYP4B1 (cytochrome P450 family 4 subfamily B member 1)
- DARS1 (aspartyl-tRNA synthetase 1)
- DKK3 (dickkopf Wnt signaling pathway inhibitor 3)
- DOCK9 (dedicator of cytokinesis 9)
- DUSP6 (dual specificity phosphatase 6)
- EEF1A2 (eukaryotic translation elongation factor 1 alpha 2)
- EIF4A2 (eukaryotic translation initiation factor 4A2)
- FOXO4 (forkhead box O4)
- GAS1 (growth arrest specific 1)
- GOLGA8A (golgin A8 family member A)
- GOLGA8H (golgin A8 family member H)
- GSN (gelsolin)
- GULP1 (GULP PTB domain containing engulfment adaptor 1)
- H2AC25 (H2A clustered histone 25)
- HERC6 (HECT and RLD domain containing E3 ubiquitin protein ligase family member 6)
- ID4 (inhibitor of DNA binding 4)
- IDS (iduronate 2-sulfatase)
- IFI27 (interferon alpha inducible protein 27)
- IFITM1 (interferon induced transmembrane protein 1)
- IGBP1 (immunoglobulin binding protein 1)
- INPP4B (inositol polyphosphate-4-phosphatase type II B)
- IRS1 (insulin receptor substrate 1)
- IRS2 (insulin receptor substrate 2)
- ITGB4 (integrin subunit beta 4)
- IVNS1ABP (influenza virus NS1A binding protein)
- KLF5 (KLF transcription factor 5)
- KLK11 (kallikrein related peptidase 11)
- KLK6 (kallikrein related peptidase 6)
- LCN2 (lipocalin 2)
- LGALS3 (galectin 3)
- LIMCH1 (LIM and calponin homology domains 1)
- LXN (latexin)
- MEIS1 (Meis homeobox 1)
- MET (MET proto-oncogene, receptor tyrosine kinase)
- MSLN (mesothelin)
- MTMR11 (myotubularin related protein 11)
- MUC5B (mucin 5B, oligomeric mucus/gel-forming)
- MVP (major vault protein)
- NEB (nebulin)
- NEBL (nebulette)
- NOP53 (NOP53 ribosome biogenesis factor)
- NPDC1 (neural proliferation, differentiation and control 1)
- NPIPA1 (nuclear pore complex interacting protein family member A1)
- NPTX2 (neuronal pentraxin 2)
- NT5E (5'-nucleotidase ecto)
- OSBPL10 (oxysterol binding protein like 10)
- PDGFC (platelet derived growth factor C)
- PIP5K1B (phosphatidylinositol-4-phosphate 5-kinase type 1 beta)
- PLCB4 (phospholipase C beta 4)
- PLEKHA5 (pleckstrin homology domain containing A5)
- PLPP2 (phospholipid phosphatase 2)
- POLD4 (DNA polymerase delta 4, accessory subunit)
- PROM1 (prominin 1)
- RAP1GAP (RAP1 GTPase activating protein)
- RGCC (regulator of cell cycle)
- RNASET2 (ribonuclease T2)
- RPS4Y1 (ribosomal protein S4 Y-linked 1)
- SCGB2A1 (secretoglobin family 2A member 1)
- SEMA3C (semaphorin 3C)
- SERPINB1 (serpin family B member 1)
- SH3YL1 (SH3 and SYLF domain containing 1)
- SLC12A2 (solute carrier family 12 member 2)
- SLC25A6 (solute carrier family 25 member 6)
- SNHG32 (small nucleolar RNA host gene 32)
- SPATA20 (spermatogenesis associated 20)
- SSPN (sarcospan)
- TCFL5 (transcription factor like 5)
- TIMP1 (TIMP metallopeptidase inhibitor 1)
- TNFSF10 (TNF superfamily member 10)
- TNNC1 (troponin C1, slow skeletal and cardiac type)
- TNNT1 (troponin T1, slow skeletal type)
- TPD52L1 (TPD52 like 1)
- TPM2 (tropomyosin 2)
- TRIM2 (tripartite motif containing 2)
- TXNIP (thioredoxin interacting protein)
- VDAC1 (voltage dependent anion channel 1)
- VEGFA (vascular endothelial growth factor A)
- WDR45 (WD repeat domain 45)
- ZC2HC1A (zinc finger C2HC-type containing 1A)

Down-regulated or lower (50):
AMD1, AP2B1, ASF1A, ATF5, AURKA, BCL2, BIRC5, CCNA2, CCNF, CD36, CDC25A, CDC42, CDK1, CENPA, CHEK2, COL1A1, COL1A2, COL3A1, DBF4, FOXM1, GATA3, GINS2, GRWD1, H2AX, HPRT1,
IGHM, IL6ST, LMNB1, MAFB, MAL, MARCKS, MYBL2, NAT1, NRN1, PBK, PDHX, PHGDH, PLK1, PRC1, PSPH, PTGES, RAD23B, RCAN1, S100A10, SDC2, SORD, SPINK5, THAP11, TMEM176B, TMPO
